CPC006 VCAP 6H-BRD-A24054354-10.0
Homo sapiens, Enrichr library LINCS L1000 Chem Pert

Set type: genes differentially expressed after treatment with a drug or compound
Resource: https://clue.io/

Up-regulated or higher (67):
AASS, ABCA1, AGO2, AKAP9, ALDOB, AMT, AMZ2, ANK1, ANKRD12, ANP32E, APC2, APOE, ATP5MJ, BAZ2A, C1orf115, CACNA1I, CASKIN2, CD81, CEP97, CFAP68, CFH, CLCNKB, CLDN7, CLN3, CPS1-IT1,
CRB1, CUL4B, CUL5, DCAF11, DICER1, ECEL1, EDA, EDEM3, EP300, EPS8, FN1, FOXG1, GRN, HADHA, HEMK1, HSP90B1, HSPH1, IGHM, INTS1, INVS, ITGA5, ITGA6, KIF1B, KLC2, LDLRAP1,
LHX1, MACF1, MELK, NARS1, PLCE1, PTK2B, PWP1, RAD51C, RNF34, SKIC2, SMC1A, SPATA6, SYK, SYNGR3, TLCD3A, VPS26C, ZC3H7B

Down-regulated or lower (29):
TANC2, CTSE, ODR4, CLEC1B, ALDOA, CALY, HDAC6, PLK1, ACSBG1, PMAIP1, IL1R1, IL27RA, CA4, BEX4, ZNF79, P4HA2, ZNHIT6, GM2A, FRMPD4, UBR7, ATXN2L, ATP6V1D, NAV2, OR10J1, ZNHIT2,
ZNHIT3, ZNF783, ZNF787, AGPAT1
